CPC006 U937 6H-BRD-K86574132-48.0
Homo sapiens, Enrichr library LINCS L1000 Chem Pert

Set type: genes differentially expressed after treatment with a drug or compound
Resource: https://clue.io/

Up-regulated or higher (92):
- DUSP14 (dual specificity phosphatase 14)
- TM4SF1 (transmembrane 4 L six family member 1)
- P2RY2 (purinergic receptor P2Y2)
- ITM2B (integral membrane protein 2B)
- ADH5 (alcohol dehydrogenase 5 (class III), chi polypeptide)
- SYTL2 (synaptotagmin like 2)
- BAHCC1 (BAH domain and coiled-coil containing 1)
- PLIN3 (perilipin 3)
- DCAF11 (DDB1 and CUL4 associated factor 11)
- CRYGC (crystallin gamma C)
- CCKAR (cholecystokinin A receptor)
- CCT8L2 (chaperonin containing TCP1 subunit 8 like 2)
- PPP1CA (protein phosphatase 1 catalytic subunit alpha)
- CD3E (CD3 epsilon subunit of T-cell receptor complex)
- MPZL1 (myelin protein zero like 1)
- IMPG1 (interphotoreceptor matrix proteoglycan 1)
- DNMT1 (DNA methyltransferase 1)
- CDV3 (CDV3 homolog)
- NR0B2 (nuclear receptor subfamily 0 group B member 2)
- B3GNT1
- VAMP2 (vesicle associated membrane protein 2)
- NUDT9 (nudix hydrolase 9)
- GCLC (glutamate-cysteine ligase catalytic subunit)
- P2RY14 (purinergic receptor P2Y14)
- PPIA (peptidylprolyl isomerase A)
- CAP2 (cyclase associated actin cytoskeleton regulatory protein 2)
- KCTD7 (potassium channel tetramerization domain containing 7)
- UMPS (uridine monophosphate synthetase)
- COL4A3 (collagen type IV alpha 3 chain)
- FZD9 (frizzled class receptor 9)
- CAPRIN1 (cell cycle associated protein 1)
- CLPP (caseinolytic mitochondrial matrix peptidase proteolytic subunit)
- RGS9 (regulator of G protein signaling 9)
- PRR5 (proline rich 5)
- FAM149B1 (family with sequence similarity 149 member B1)
- PTMA (prothymosin alpha)
- SNHG20 (small nucleolar RNA host gene 20)
- REEP4 (receptor accessory protein 4)
- AHCY (adenosylhomocysteinase)
- TBC1D1 (TBC1 domain family member 1)
- CDH3 (cadherin 3)
- CDKL3 (cyclin dependent kinase like 3)
- SYNRG (synergin gamma)
- KLHL9 (kelch like family member 9)
- NPHP4 (nephrocystin 4)
- CUL4B (cullin 4B)
- ANKRD12 (ankyrin repeat domain 12)
- KAT8 (lysine acetyltransferase 8)
- FRZB (frizzled related protein)
- CSK (C-terminal Src kinase)
- IDH3A (isocitrate dehydrogenase (NAD(+)) 3 catalytic subunit alpha)
- CCZ1 (CCZ1 vacuolar protein trafficking and biogenesis associated)
- IGF1R (insulin like growth factor 1 receptor)
- FRMPD4 (FERM and PDZ domain containing 4)
- CCDC86 (coiled-coil domain containing 86)
- PTPN21 (protein tyrosine phosphatase non-receptor type 21)
- IPO9 (importin 9)
- MACIR (macrophage immunometabolism regulator)
- BMAL1 (basic helix-loop-helix ARNT like 1)
- QTGAL (queuosine-tRNA galactosyltransferase)
- C2CD5 (C2 calcium dependent domain containing 5)
- IL16 (interleukin 16)
- JMJD7 (jumonji domain containing 7)
- FSD1 (fibronectin type III and SPRY domain containing 1)
- PSORS1C2 (psoriasis susceptibility 1 candidate 2)
- CCL2 (C-C motif chemokine ligand 2)
- KLHDC8A (kelch domain containing 8A)
- KIF22 (kinesin family member 22)
- PGM5 (phosphoglucomutase 5)
- IGHM (immunoglobulin heavy constant mu)
- CRBN (cereblon)
- EXOSC4 (exosome component 4)
- CSF2RA (colony stimulating factor 2 receptor subunit alpha)
- CREB1 (cAMP responsive element binding protein 1)
- HNRNPDL (heterogeneous nuclear ribonucleoprotein D like)
- PKP3 (plakophilin 3)
- ARID4B (AT-rich interaction domain 4B)
- ERG (ETS transcription factor ERG)
- ARFGAP1 (ARF GTPase activating protein 1)
- CRYGB (crystallin gamma B)
- ZNF768 (zinc finger protein 768)
- TJAP1 (tight junction associated protein 1)
- ITPK1 (inositol-tetrakisphosphate 1-kinase)
- PRAMEF11 (PRAME family member 11)
- MTHFD2 (methylenetetrahydrofolate dehydrogenase (NADP+ dependent) 2, methenyltetrahydrofolate cyclohydrolase)
- PHKA1 (phosphorylase kinase regulatory subunit alpha 1)
- ABHD6 (abhydrolase domain containing 6, acylglycerol lipase)
- PRB1 (proline rich protein BstNI subfamily 1)
- ARHGAP19 (Rho GTPase activating protein 19)
- SFRP1 (secreted frizzled related protein 1)
- CYP2W1 (cytochrome P450 family 2 subfamily W member 1)
- AP3S2 (adaptor related protein complex 3 subunit sigma 2)

Down-regulated or lower (63):
INPP1, LINC00588, ZNF839, IGHM, CRYZL1, ZPBP, APRT, TNFRSF4, GFRA2, ZNF862, GATA3, BAD, SASH3, ATF4, ANO10, GRK3, CCHCR1, FXYD5, RAI14, BNIP3L, RFX5, FBN1, HMG20B, AFM, ARHGAP35,
HSD17B12, CDK6, UBR5, TMEM259, LPGAT1, CACNB1, ERVMER34-1, ASMT, ACTC1, PRKAR1A, C6orf62, CDH11, BCLAF1, CASKIN2, CD86, GM2A, DDX6, ZNHIT2, COL5A3, ITGB5, IGFBP1, BCAN, IKBKE, ATRX, NR3C1,
HADHB, ATXN7L1, COG7, AKR1C1, GH1, CREBZF, CYP3A43, GNRHR, ATP5PO, DEPDC5, CALM1, ACTG1, ANKRD36BP2
